Organism: Mus musculus (genes given as human orthologs)
Source: ChEA3 benchmark signatures
Content: genes that go up after a single transcription factor is knocked out, knocked down or overexpressed (GEO study)

Genes (263):
CD38, MAF1, LMO4, CTDSP1, SNX17, POLR2A, MORF4L1, ELOVL5, FCGR2B, ADAMTS7, TCF3, EEF1A1, SH3BGRL3, FTH1, PAIP2, GLCCI1, ENO1, FERMT3, CBX4, FUS, CAPNS1, ATP5MC3, ZC3H11A, REXO2, ZBTB18,
MPO, COQ7, DGKA, GPAM, IL2RA, F13A1, RAMP1, ELANE, FLNB, RPS23, ARHGEF1, FBXL12, AHSP, MACROH2A1, CAMP, IL7R, LCN2, S100A8, NR1I3, XRCC6, MGAT1, UCP2, CD72, NEAT1, RAG2,
OAZ1, KLF13, CRIP1, ABCB4, DNAJC8, NOP10, RALY, NAPSA, TCIRG1, DESI1, GPSM3, NCF4, MYB, BCKDHA, EMP3, SLC37A4, ACTB, EEF2, MEF2D, PSAP, TPT1, SCAP, NUP210, AZIN1, PTMA,
SDC1, STK10, TRIM25, ZDHHC14, CLEC2D, ENDOU, CEP250, GSTT2, RAB5C, RSPH9, S1PR4, TIFA, IDH2, IGLL1, CLK1, MKI67, CBFB, PIP5K1C, ARHGDIA, ABCG1, MTSS1, PLD4, RBM7, B3GNT2, ATP1B3,
GAPDH, TNFRSF13B, ERO1A, PTP4A3, SYK, COL5A3, SARAF, TMEM229B, UNC93B1, PLIN3, EIF4A1, HERPUD1, CDC42EP3, CST3, SUN2, DDIT4, ITM2B, ICAM2, MBNL1, H3-3A, CD19, MYO7A, GEMIN7, FCRLA, RELA,
CTSE, RNF181, SELENOW, SMIM14, MIR142, CCND3, TXNDC5, YWHAZ, PABPN1, TMEM71, ANKRD13A, MYO1C, GNA11, HMBS, POLD1, ETFB, LGALS9, IRF4, ATP1B1, CNP, INPP5K, TLE5, VAMP1, HDAC5, CMTM7,
YBX3, S100A11, CSDE1, ARHGAP27, RPLP1, DOCK2, VPREB1, LAMP1, BLK, SORL1, SBK1, CYFIP2, NR1H2, FOXO1, CLIC1, SLC25A37, H2AX, CBFA2T3, SELPLG, LGALS1, PPP2R5A, RAG1, PREP, ABLIM1, CXCR4,
BLNK, PTK2B, ZMPSTE24, PGLYRP1, KDELR1, CORO1B, STING1, CTSB, TRIM11, CSRP2, TYROBP, AKAP12, TUBA1B, NR1I4, WASF2, CTDSP2, ISCU, KPNA2, TXNIP, UBE2S, LTF, LAPTM5, RRM2B, TNFRSF19, ANXA11,
CHCHD10, RSRP1, ABCD1, SRGN, B2M, LSP1, FOXP1, STARD10, CD177, SRSF5, ATP13A2, ADGRE5, PYCARD, MKNK2, TMA7, PPT1, MPC2, ABHD17A, SLC25A3, RNF187, DAP, DDX17, NNT, ARHGAP21, HIBADH,
DBNL, TECR, MYLIP, ARF1, SLC44A2, RNF167, SLC30A5, CYTIP, TUBA4A, S100A9, ARHGAP45, STK38, EDEM3, PGLS, ARHGDIB, F5, CD79A, SMARCA4, ZFP36, SASH3, ARPC2, BACH2, UQCRB, NFKBIA, HSD17B11,
UBALD2, ANXA1, CD47, FMNL1, CD52, CXXC5, GPX4, COTL1, DNAJC7, SLC16A1, DENND5A, MMP11, THEMIS2

Experiment: POU2AF1 MUT MOUSE GSE12356 CREEDSID GENE 598 UP
